Gene list: CPC008 A375 24H-ncgc00181801-01-10.0
Species: Homo sapiens
Database: Enrichr library LINCS L1000 Chem Pert
Set type: genes differentially expressed after treatment with a drug or compound
Resource: https://clue.io/

Up-regulated or higher (96):
SIGLEC8 KHDRBS3 REEP4 SLC38A7 GOSR1 ZXDB TPI1 KCNJ12 CYP1A2 CPA1 CARD8 KAT7 ZSWIM1 KCNK7 CLEC10A LOX RREB1 IGKC WASHC3 IGFALS KIF18B NEMP1 NPRL3 ITGB3 VCL
NDUFS3 PAPPA2 ITSN1 SLC29A1 DYRK2 LTF ENTPD4 PRX FN1 INTS9 RAB11FIP2 DENND5B PLSCR2 PTPN21 CNPPD1 NR4A2 FAM234B PPP6R1 RPA1 CAMK4 ERBIN NRXN2 ASPN BIRC5 SPINK2
ABI2 LZTS1 TFCP2 ABHD6 KRT4 ARHGEF10 IL16 ULK2 ZWINT RABGAP1 PHC1 ITM2B ZXDC C1orf56 TMED10 GM2A CPA2 RPL23AP7 APEH SOX11 EID1 KCNN2 ZWILCH PTMA MBNL1
FGA ZSCAN5A KAT8 KIR2DS5 CD47 ZSCAN18 ATXN7L1 ZSCAN2 SYNE2 PRY SRC PRPF18 PKLR ZNF468 NOP14-AS1 CNOT1 CLDND1 NPEPL1 DPF2 CEP104 SPICE1

Down-regulated or lower (88):
- ABCG1 (ATP binding cassette subfamily G member 1)
- ACAT2 (acetyl-CoA acetyltransferase 2)
- ACRV1 (acrosomal vesicle protein 1)
- ACSBG1 (acyl-CoA synthetase bubblegum family member 1)
- ADAR (adenosine deaminase RNA specific)
- ADM (adrenomedullin)
- AGPAT1 (1-acylglycerol-3-phosphate O-acyltransferase 1)
- AGRN (agrin)
- AKT3 (AKT serine/threonine kinase 3)
- ALDH7A1 (aldehyde dehydrogenase 7 family member A1)
- ALOX5AP (arachidonate 5-lipoxygenase activating protein)
- AMIGO2 (adhesion molecule with Ig like domain 2)
- ANK2 (ankyrin 2)
- ANKRD12 (ankyrin repeat domain 12)
- ARHGAP25 (Rho GTPase activating protein 25)
- ARHGEF18 (Rho/Rac guanine nucleotide exchange factor 18)
- ATG9A (autophagy related 9A)
- ATP2B1 (ATPase plasma membrane Ca2+ transporting 1)
- ATP2C1 (ATPase secretory pathway Ca2+ transporting 1)
- BACE2 (beta-secretase 2)
- BHLHE40 (basic helix-loop-helix family member e40)
- BZW1 (basic leucine zipper and W2 domains 1)
- CACNB1 (calcium voltage-gated channel auxiliary subunit beta 1)
- CALHM2 (calcium homeostasis modulator family member 2)
- CASKIN2 (CASK interacting protein 2)
- CCDC15 (coiled-coil domain containing 15)
- CCDC33 (coiled-coil domain containing 33)
- CCDC40 (coiled-coil domain 40 molecular ruler complex subunit)
- CCHCR1 (coiled-coil alpha-helical rod protein 1)
- CCL5 (C-C motif chemokine ligand 5)
- CCNB1 (cyclin B1)
- CCNL1 (cyclin L1)
- CD81 (CD81 molecule)
- CDK1 (cyclin dependent kinase 1)
- CHEK1 (checkpoint kinase 1)
- CISD1 (CDGSH iron sulfur domain 1)
- CLCN7 (Cl-/H+ antiporter 7)
- COASY (Coenzyme A synthase)
- COPS7B (COP9 signalosome subunit 7B)
- COPS8 (COP9 signalosome subunit 8)
- CSN1S1 (casein alpha s1)
- CSN2 (casein beta)
- CYP4A11 (cytochrome P450 family 4 subfamily A member 11)
- DAG1 (dystroglycan 1)
- DAPK3 (death associated protein kinase 3)
- DCP1A (decapping mRNA 1A)
- DCPS (decapping enzyme, scavenger)
- DDAH2 (DDAH family member 2, ADMA-independent)
- DSG2 (desmoglein 2)
- DUSP4 (dual specificity phosphatase 4)
- DYRK1B (dual specificity tyrosine phosphorylation regulated kinase 1B)
- E2F2 (E2F transcription factor 2)
- EBF2 (EBF transcription factor 2)
- EHMT1 (euchromatic histone lysine methyltransferase 1)
- EXOC6B (exocyst complex component 6B)
- EZH1 (enhancer of zeste 1 polycomb repressive complex 2 subunit)
- FAM131B (family with sequence similarity 131 member B)
- FAM215A (family with sequence similarity 215 member A)
- FBXO9 (F-box protein 9)
- FEZ2 (fasciculation and elongation protein zeta 2)
- GATA4 (GATA binding protein 4)
- GDF10 (growth differentiation factor 10)
- H4C4 (H4 clustered histone 4)
- HMGCR (3-hydroxy-3-methylglutaryl-CoA reductase)
- HMGCS1 (3-hydroxy-3-methylglutaryl-CoA synthase 1)
- IL1B (interleukin 1 beta)
- ILK (integrin linked kinase)
- INPP1 (inositol polyphosphate-1-phosphatase)
- LDAH (lipid droplet associated hydrolase)
- LIN7A (lin-7 cell polarity scaffold A)
- LSR (lipolysis stimulated lipoprotein receptor)
- MAPKAPK5 (MAPK activated protein kinase 5)
- MTCL1 (microtubule crosslinking factor 1)
- MVB12B (multivesicular body subunit 12B)
- NEDD4L (NEDD4 like E3 ubiquitin protein ligase)
- NEU2 (neuraminidase 2)
- NFE2L2 (NFE2 like bZIP transcription factor 2)
- NSUN6 (NOP2/Sun RNA methyltransferase 6)
- PGRMC1 (progesterone receptor membrane component 1)
- PIN1 (peptidylprolyl cis/trans isomerase, NIMA-interacting 1)
- RAB4A (RAB4A, member RAS oncogene family)
- RRP12 (ribosomal RNA processing 12 homolog)
- SMARCA4 (SWI/SNF related BAF chromatin remodeling complex subunit ATPase 4)
- STMN1 (stathmin 1)
- TFDP1 (transcription factor Dp-1)
- TMEM109 (transmembrane protein 109)
- TSPAN4 (tetraspanin 4)
- ZDHHC6 (zDHHC palmitoyltransferase 6)
